# LJP006 HS578T 3H-PHA-793887-10

Organism: Homo sapiens
Source: Enrichr library LINCS L1000 Chem Pert
Set type: genes differentially expressed after treatment with a drug or compound
Resource: https://clue.io/

Up-regulated or higher (73):
ADIRF, ALDH1A3, ALDH2, ALDH3A2, ANXA3, AOC1, ARL3, ATP2A3, BBIP1, C7, CAV2, CCND2, CD24, CERS6, CFD, CFH, CLEC10A, COL1A2, COL3A1, CST6, CTSZ, DCN, EIF5A, FAM114A1, FKBP14,
FKBP1B, G0S2, GAS6, GPM6A, GPX1, GPX3, GUSBP3, HGF, ITM2A, KCNH2, KRT8, LTBP3, LXN, MAOA, MAPKAPK3, ME1, MMP12, NDN, NMU, NTS, NUPR1, OLFM4, OSMR, PLAAT3, PLAGL1,
PRDX3, QDPR, RAB11FIP1, RAB38, RARRES1, RNASE1, RPS27L, RUBCNL, S100A2, SATB1, SCNN1A, SELENOW, SFN, SPINT2, ST14, ST6GAL1, TFPI2, THYN1, TMEM45A, TMEM47, UROS, VWA5A, WFDC2

Down-regulated or lower (114):
ADM, AHR, ANXA1, ARID5B, ARL4C, ATF3, AURKA, BACH1, BAMBI, BTG1, CBR3, CCN1, CCN2, CCNF, CDC25A, CDCA4, CDKN1B, CDKN2AIP, CEBPB, CHN1, DDIT3, DDIT4, DLC1, DNAJB1, DUSP5,
DUSP6, E2F3, EDN1, EGR2, EIF1AX, EIF5, ETS2, FASTKD5, FBXL12, FOSL1, FOSL2, FOXG1, GADD45A, GADD45B, GAS1, GATA2, GRWD1, HERPUD1, HES1, HEY1, HILPDA, HMOX1, HSPA1A, ID2, IER2,
IER3, IER5, INSIG1, IRS2, JMJD6, JUN, JUNB, KDM3A, KLF10, KLF6, LDLR, LOC388796, LPIN1, MAFF, MARCKS, MAT2A, MCL1, MED17, MYBL1, MYC, NCOA2, NFKBIA, NGDN, NOP56, NRIP1,
NUP62, OXTR, PDE4B, PIK3R1, PLIN2, PTGER4, PTRH2, RAB9A, RBMS1, RFTN1, RHOB, RNMT, RPL10, RRS1, SERTAD2, SGK1, SIK1, SLC38A2, SMAD3, SOX4, SPRY1, SPRY2, SYNJ2, TENT5A, TFAP2A,
TFAP2C, TGIF1, TIPARP, TSC22D2, VEGFA, VGLL4, WEE1, XBP1, YTHDF1, ZCCHC2, ZFAND5, ZFP36L1, ZFP36L2, ZNF217
